Organism: Homo sapiens
Source: Harmonizome dataset LINCS L1000 CMAP CRISPR Knockout Consensus Signatures
Set type: gene perturbation
Association: gene-gene associations by differential expression of gene A following perturbation of gene B
Measurement: gene expression by L1000 assay

Increased expression (250):
DNAJA3, CXCL14, SELENOP, PRDX2, CA2, OLFM1, HOXC6, TFPI, IMPA2, TMT1A, GATM, TMSB15A, GAS1, BEX1, CPVL, POLE2, RPA3, TFDP1, TIMP3, PCLAF, ASCL1, SUB1, BCHE, FGFR3, VCAM1,
C7, LRRC17, UGCG, KIF20A, ACAT2, HELLS, CCNF, CDCA4, EIF4G1, HADHA, VPS28, TNNT1, MTHFD1, CDC20, LAMP5, DHFR, CD36, B3GNT1, PCK1, RAPSN, RCN2, PLAT, TMEM47, ACYP1, GINS1,
MFHAS1, TMEM176B, BARD1, XPO7, CDH11, HSPA13, RAD23A, ARG1, KIF14, RNASEH2A, LMNB1, DUT, SLC2A4RG, PDZK1, DCXR, SACS, LIG1, NR2F1, TSPAN5, TYMS, IL17RB, LOX, DAPK1, PTPRN2, FBXO5,
PLPBP, TSPAN12, GCK, CDC7, FOXF1, CTBP1, ASF1B, DIO2, BBOX1, PRIM1, MSX1, DCK, TCFL5, ACKR3, TPBG, FANCI, IGFBP5, F13A1, COL3A1, ECI2, DDX39A, PLSCR4, ERLIN2, CBR3, PCMTD2,
TNC, RIDA, PFAS, NAA15, SUCLG2, ANP32E, PURA, DNASE1L3, ITSN1, DLGAP5, SPIN1, NFAT5, DCPH1, POGLUT2, GPR37, PTCH1, CDKN3, CETN3, RBBP8, TXLNA, NUSAP1, MDFIC, RDX, PITX3, SAP30,
MNAT1, FXYD6, OIP5, FADS1, NTS, SRSF1, C8orf33, CCNA2, KHDRBS3, MT1E, PLTP, PTPRZ1, FERMT2, F2R, NUCKS1, GLO1, MAB21L2, SLC29A2, DMD, ICMT, NCAPG2, TMEM50B, SLIT2, GSTA4, ENPEP,
SDC2, CDKN1B, ANXA6, KRT10, KLHL23, NEMP1, ZW10, TMEM14A, CXCL12, THY1, ADH1C, DEPDC1, ADH1B, HOPX, HMGB3, NPY1R, ASF1A, STK10, HMGN5, RGS1, CHEK2, ETV1, LCP1, KIF15, PCNA,
SLC37A4, TAF9B, ITGB3BP, WDR76, CPNE1, CSNK1A1, RAD54B, FASN, ENPP1, ALPL, GGH, CGA, DDHD2, BMI1, GANAB, EGLN3, TXNDC9, BIRC5, GUCY1B1, DDX46, SKP2, ALG8, THAP12, SNX5, GSTA1,
MCM2, SPARCL1, CCND1, PRR5L, MCM3AP-AS1, HMGB1, EXOSC8, ASPA, ARID4A, ZNF512B, TMX1, VRK1, HPF1, PRC1, ASPM, ZWINT, SPC25, GBA3, SEPHS1, FANCG, FSTL1, FOXM1, RMI1, GSTM3, CGRRF1,
RBBP4, PSRC1, CASP2, RUVBL1, ID2, PRKDC, WASL, PIK3R1, NEIL3, GPAA1, SEMA6A, SIKE1, HSDL2, SRSF5, CCNE2, PHTF2, RTN2, LSM4, PCSK6, JRKL, NUDT21, PBX1, NT5DC2, HDAC6, GLI2

Decreased expression (249):
LCN2, HSPA1A, GPRC5A, CXCL8, CYP1B1, CDKN1A, KYNU, TM4SF1, TGFBI, BIK, PDZK1IP1, KRT19, IPO13, CHAC1, TGFA, MMP7, CXCL5, MX1, TPD52L1, LTF, QPCT, HERC6, RELB, IER5, UBE2L6,
HMOX1, LCK, TGM2, PLK2, ANXA1, KLK11, ATF3, CXCL1, CEMIP, TNFAIP3, ADO, PERP, GADD45A, KRT15, CRYAB, CFB, CSTA, PEG10, YBX3, DSP, CXCL2, MLPH, AZGP1, LBH, SLC1A1,
MICAL2, HSPA6, SAT1, INPP4B, JCHAIN, CCL20, STC1, COCH, TIPARP, VAMP8, HLA-DQA1, PMEPA1, IL32, SIK1, MALL, IGFBP6, IFI27, NIBAN1, STEAP1, ISG20, ISG15, ASNS, FTH1, ALDH1A1, IRF6,
NEU1, PSAP, FOSL2, ODC1, BIRC3, POLDIP2, GALC, ABHD4, MZB1, SVIL, S100A11, TACSTD2, TNFSF10, ELF3, PYCARD, COL9A2, IL1RN, HDAC9, CD55, S100A10, SERPINA3, TMPRSS2, TP53I3, IRS2, PIP,
VLDLR, VEGFA, PRAME, AKR1C2, GALNT3, AKR1B10, SLC7A7, BTG2, CDH1, VTCN1, TYMP, KRT81, SFRP4, PLAAT4, TFPI2, CYP4B1, CYP24A1, IFI6, PRSS8, NAMPT, MET, GCNT3, SLC12A2, TNFRSF12A, PHLDA2,
JUNB, SLC7A5, KRT13, ALDH2, MVP, SPINT2, LEF1, EPB41L4B, SEMA3C, TMC5, MYO6, PPP1R15A, TAX1BP3, TPSAB1, CD3D, GPX2, PARP12, CSGALNACT1, EPCAM, LAMC2, LAMB3, KRT8, NKX3-1, POU2AF1, DNAJB1,
NRCAM, SPAG1, PTPRK, MOCOS, INHBA, SLC3A2, NVL, DKK1, ACP3, ANXA11, IFIH1, FXYD3, GPNMB, PLPP2, HSPH1, LRRC15, TSPAN8, ZC3H12A, HOMER2, APOD, CD9, KLK10, VGLL4, TWF1, ARNT2,
IFRD1, SERPINE1, KRT14, REG1A, RGCC, DNAJB2, ALOX5AP, SERINC5, IFIT3, YPEL5, PSMB9, NELL2, SERPINB1, FHL2, CD38, SLC18A1, SERPINB2, JAG1, ITGA3, TFDP2, FN1, P3H2, NAGK, CLDN7, ID1,
AIM2, CDH3, OLFM4, CD7, JAK1, RRAS, EPS8, OFD1, ICA1, SH3TC1, KRT18, SPINT1, TUFT1, SYNGR2, HGD, TSPAN15, STAT1, GABRP, MSMB, MAL, CLDN4, AKR1C1, PPP1R3C, ASS1, TUBB2A,
PRELP, P4HA2, STX6, SDCBP, ANXA4, TES, MAP4K4, FHOD3, CD79A, PRSS23, IL7R, MYO1E, SPOCK1, ST14, PSEN1, ECM1, MAP7, ETHE1, SORBS2, HACD1, TMBIM1, ADAMTS1, COL15A1, RBM47

Set: GLRA1
glycine receptor alpha 1 (NCBI Entrez Gene Database, 2741)
Link: https://ncbi.nlm.nih.gov/gene/2741
